BRD-K35004659_-666_MCF7_6.0_h_10.0_um
Homo sapiens, Harmonizome dataset LINCS L1000 CMAP Signatures of Differentially Expressed Genes for Small Molecules

Set type: small molecule perturbation
Association: gene-small molecule associations by differential expression of gene following small molecule perturbation
Measurement: gene expression by L1000 assay

Increased expression (24):
1060P11.3, ADM, ALDOC, BNIP3, BNIP3L, CEACAM5, DDIT4, ENO1, GOLGA8A, HEPH, HK2, LY75, MT1X, P4HA1, PFKFB3, PGK1, PROM1, QPCT, S100P, TIPARP, TXNIP, VDAC1, VIM, WIPI1

Decreased expression (6):
- AURKA (aurora kinase A)
- CDC20 (cell division cycle 20)
- DKK1 (dickkopf Wnt signaling pathway inhibitor 1)
- EIF5 (eukaryotic translation initiation factor 5)
- PLK1 (polo like kinase 1)
- UBE2C (ubiquitin conjugating enzyme E2 C)
